Set: Osimertinib (mesylate)_A498
Species: Homo sapiens
Database: Harmonizome dataset Tahoe Therapeutics Tahoe 100M Perturbation Atlas
Description: Osimertinib (mesylate) perturbation in A498 cell line (Tahoe Therapeutics)
Set type: drug perturbation
Association: gene-drug perturbation associations by differential expression of gene following drug perturbation
Measurement: gene expression by RNA-seq

Increased expression (100):
FTH1, ASPH, VIM, SPTBN1, ARRDC3, B2M, ARL6IP1, MYH9, NRP2, NAMPT, APOL1, TOP2A, ABCA1, NPM1, TXNRD1, PLK2, HSPA5, CALR, APP, CALU, CA12, SERPINE1, SPARC, EEF2, CALM2,
SKAP2, EIF1, MKI67, CANX, LOXL2, HSP90AB1, CD44, BHLHE40, NRIP1, DDIT4, PTMA, ADAM10, MT2A, SCD, HLA-B, EPRS1, PLOD2, AVL9, YWHAE, ANXA2, CAPRIN1, ITGB1, SFTPA2, IRS2, NFE2L2,
CENPF, VCAN, HPS3, ZFP36L1, GCC2, ADAR, ERRFI1, VCAM1, TGFB2, ATP1B1, XPOT, DHRS3, LDHA, CKAP5, EML4, STAT1, HIF1A, CP, HLA-C, ANLN, PCLO, GFPT1, UACA, TFPI, SCARB2,
RAD21, PRKDC, SET, POLR2B, NRP1, CDCP1, ZMYND8, IGFN1, SP3, MINDY2, EIF2AK1, TPM3, XRCC6, ADM, NR3C1, SLC30A1, ZBTB41, JAK1, RPS27A, GIGYF2, RSL1D1, PLIN2, TNPO1, H3-3B, RPL7A

Decreased expression (100):
- IGFBP3 (insulin like growth factor binding protein 3)
- FRMD4A (FERM domain containing 4A)
- NDRG1 (N-myc downstream regulated 1)
- TRIO (trio Rho guanine nucleotide exchange factor)
- ZSWIM6 (zinc finger SWIM-type containing 6)
- KCNMA1 (potassium calcium-activated channel subfamily M alpha 1)
- GAPDH (glyceraldehyde-3-phosphate dehydrogenase)
- CREB5 (cAMP responsive element binding protein 5)
- CADM1 (cell adhesion molecule 1)
- GPC6 (glypican 6)
- CNOT1 (CCR4-NOT transcription complex subunit 1)
- SPAG9 (sperm associated antigen 9)
- FMNL2 (formin like 2)
- INTS6 (integrator complex subunit 6)
- ABL2 (ABL proto-oncogene 2, non-receptor tyrosine kinase)
- GRB10 (growth factor receptor bound protein 10)
- HIVEP2 (HIVEP zinc finger 2)
- RABGEF1 (RAB guanine nucleotide exchange factor 1)
- UBA6 (ubiquitin like modifier activating enzyme 6)
- FOSB (FosB proto-oncogene, AP-1 transcription factor subunit)
- DGKI (diacylglycerol kinase iota)
- ZC3HAV1 (zinc finger CCCH-type containing, antiviral 1)
- ARIH1 (ariadne RBR E3 ubiquitin protein ligase 1)
- TIMP2 (TIMP metallopeptidase inhibitor 2)
- RPS6 (ribosomal protein S6)
- UBAP2 (ubiquitin associated protein 2)
- CTBP2 (C-terminal binding protein 2)
- HNRNPA2B1 (heterogeneous nuclear ribonucleoprotein A2/B1)
- RIGI (RNA sensor RIG-I)
- COPA (coat protein complex I subunit alpha)
- TSHZ2 (teashirt zinc finger homeobox 2)
- ABTB2 (ankyrin repeat and BTB domain containing 2)
- RAB7A (RAB7A, member RAS oncogene family)
- RICTOR (RPTOR independent companion of MTOR complex 2)
- DENND4A (DENN domain containing 4A)
- ITPR1 (inositol 1,4,5-trisphosphate receptor type 1)
- TNFRSF10B (TNF receptor superfamily member 10b)
- FBXO11 (F-box protein 11)
- ZCCHC7 (zinc finger CCHC-type containing 7)
- NFKBIZ (NFKB inhibitor zeta)
- P4HB (prolyl 4-hydroxylase subunit beta)
- CXCL8 (C-X-C motif chemokine ligand 8)
- ALCAM (activated leukocyte cell adhesion molecule)
- PTK2 (protein tyrosine kinase 2)
- NFKB1 (nuclear factor kappa B subunit 1)
- PPP1R15B (protein phosphatase 1 regulatory subunit 15B)
- PFN1 (profilin 1)
- LAMA5 (laminin subunit alpha 5)
- SOD2 (superoxide dismutase 2)
- ZFAND3 (zinc finger AN1-type containing 3)
- ANKRD33B (ankyrin repeat domain 33B)
- DCBLD2 (discoidin, CUB and LCCL domain containing 2)
- ELL2 (elongation factor for RNA polymerase II 2)
- ATF3 (activating transcription factor 3)
- SORCS2 (sortilin related VPS10 domain containing receptor 2)
- FNDC3B (fibronectin type III domain containing 3B)
- KIRREL3 (kirre like nephrin family adhesion molecule 3)
- HMGA1 (high mobility group AT-hook 1)
- MSR1 (macrophage scavenger receptor 1)
- RUNX1 (RUNX family transcription factor 1)
- PDE4D (phosphodiesterase 4D)
- KMT2E (lysine methyltransferase 2E (inactive))
- DNAJC3 (DnaJ heat shock protein family (Hsp40) member C3)
- TRA2A (transformer 2 alpha homolog)
- NOP58 (NOP58 ribonucleoprotein)
- RAB1A (RAB1A, member RAS oncogene family)
- GLS2 (glutaminase 2)
- CTSD (cathepsin D)
- EFNA5 (ephrin A5)
- DYRK1A (dual specificity tyrosine phosphorylation regulated kinase 1A)
- SEC24D (SEC24 homolog D, COPII component)
- BLZF1 (basic leucine zipper nuclear factor 1)
- KYNU (kynureninase)
- UFM1 (ubiquitin fold modifier 1)
- SP100 (SP100 nuclear body protein)
- MRPS6 (mitochondrial ribosomal protein S6)
- ZNF207 (zinc finger protein 207)
- LENG8 (leukocyte receptor cluster member 8)
- HIPK2 (homeodomain interacting protein kinase 2)
- MCL1 (MCL1 apoptosis regulator, BCL2 family member)
- NFAT5 (nuclear factor of activated T cells 5)
- POLR2A (RNA polymerase II subunit A)
- HMGCS1 (3-hydroxy-3-methylglutaryl-CoA synthase 1)
- HSPB1 (heat shock protein family B (small) member 1)
- SEC31A (SEC31 homolog A, COPII component)
- PNPLA8 (patatin like domain 8, phospholipase A2)
- KDM6B (lysine demethylase 6B)
- POTEF (POTE ankyrin domain family member F)
- PSME4 (proteasome activator subunit 4)
- KPNA4 (karyopherin subunit alpha 4)
- ZNF644 (zinc finger protein 644)
- TSC22D2 (TSC22 domain family member 2)
- HBP1 (HMG-box transcription factor 1)
- HERPUD1 (homocysteine inducible ER protein with ubiquitin like domain 1)
- TANC2 (tetratricopeptide repeat, ankyrin repeat and coiled-coil containing 2)
- RNF213 (ring finger protein 213)
- EGR1 (early growth response 1)
- TLE4 (TLE family member 4, transcriptional corepressor)
- ECPAS (Ecm29 proteasome adaptor and scaffold)
- NUP98 (nucleoporin 98 and 96 precursor)
